# Mesoderm Posterior Bhlh Mesp1 GSE72862 1

Organism: Homo sapiens
Source: Enrichr library RNAseq Automatic GEO Signatures Human
Set type: genes differentially expressed between conditions of a GEO RNA-seq study

Up-regulated or higher (250):
SPATA31A6, CHDH, CKMT1B, SAMHD1, NPTX1, SFRP2, GPR176, STK33, HTR3A, SHISA3, CDCA7L, LDHAP7, ZDHHC22, NPM1P8, CA11, VAT1L, BRSK2, AKAP1, GRTP1, PAPLN, CTC-398G3.2, PPIAP22, RTN4IP1, RPL4P3, EEF1A1P12,
C13orf42, GRIK5, FAM20C, PGBD5, CNMD, PIPOX, RP11-92C4.4, ATCAY, SLC12A8, RP11-109P14.8, COX5BP1, CHST4, FST, POTEKP, RP11-147K6.2, PDZD4, BEND3, KRT8P4, RP11-204K16.1, FTH1P2, TNFRSF8, HSPA8P14, GARIN1B, SEMA6B, NMRK2,
RPS8P3, RP11-214N15.5, RPSAP31, RP5-837J1.1, GABRA5, THBS2, RP11-28P17.3, AC099535.4, EEF1A1P10, PNMA2, BEND4, YBX2, KCNG3, POLR3G, LARGE2, GALNT17, NALF2, CALN1, RP11-343B5.1, BMAL2, GAL3ST3, LA16C-3G11.7, IDO1, ITGA6, APLN,
CCNJL, RP11-543E8.2, CTD-2537I9.19, RP11-388B24.4, UBBP1, ITGA7, RPS17P2, MTA3, RGMA, PPP1R1B, LITAF, AP1S2, MYCL, FOXB2, SMPDL3B, RP11-759L5.2, CHODL, RPSAP23, GET1P1, PGAM1P2, SLC13A3, LARGE1, ATP8A2, FAM174B, CLIC1P1,
DBNDD1, GAPDHP63, CD200, LRIG1, AC068137.13, LCK, CAMKV, PLCH1, SYT6, RPL17P20, ECEL1P1, WNK2, B3GAT1, RP11-538P18.1, SALL2, PTPRZ1, DNAJB5, PLA2G3, ZSCAN10, EEF1A1P17, FRAT2, EEF1A1P38, RP11-296A18.5, TOX3, CHST7,
USP9X, FAM131B, PRKCA, RP11-481K9.4, TERT, ACOXL, B3GALT1, FOXB1, KB-1205A7.1, SYT13, TRIM54, CCDC177, PSIP1, DAB1, ETV1, MAGI1, SPATA31A1, GLDC, PIK3CD, RPL10L, RP11-344H11.5, APELA, RP4-803A2.1, EEF1A1P15, CYFIP2,
TESC, GAPDHP65, CTD-2061E19.1, DPPA4, CHRDL1, RPSAP11, AC017079.3, AC006445.6, SMIM43, NRIP3, UBBP3, FZD5, PKMP2, RP11-451J24.1, MRGPRF, RP11-215P8.1, C1orf94, RP11-640N20.6, RPL29P24, KIF1A, SCGB3A2, RPS3AP22, CKMT1A, RPS23P7, RP3-406A7.1,
MMP25, HTR1D, GLS2, ATP5F1BP1, TM7SF3, HS3ST5, EEF1B2P2, GAPDHP44, NELL2, KIF5A, HES3, MTND5P10, USP44, AC108039.1, RPL7P20, CNTNAP3B, PSMB8, RP1-182O16.1, TUBA4A, RRAGD, SOX21, CYP2S1, RP11-347C18.1, RP1-146I3.1, S100A6,
TRIM22, OTX2, SMIM3, HESX1, HSD11B2, NEFL, TRPC4, FZD7, AC104076.2, RPL18P13, RPS4XP6, RP11-307I14.2, NACA3P, WSCD1, AF131215.1, RPS15AP9, RPL7P5, RP11-389O22.4, NPM1P37, RP3-486I3.4, EEF1A1P27, EIF4A1P6, PTMAP2, FTH1P5, SORBS2,
FKBP5, LHFPL4, RPL34P33, RP11-313E4.1, N4BP3, DNMT3B, ACTG1P21, RPSAP25, RPLP1P11, PRDM14, FAM124A, UNC5D, ASS1P6, VASH2, PSMD8P1, UNC13A, RP11-416L21.2, FEZF1, CNTNAP3, RPL7P11, RPS15AP25, PIM2, GDPD2, SLC29A1, RPSAP28

Down-regulated or lower (250):
AC008132.13, ACKR3, ACP3, ACSS2, ACTC1, ADAM19, ADAMTS1, ADAMTS2, AFAP1L2, AHNAK, AMOT, AMOTL2, ANKMY2, ANKS1A, AOPEP, ARHGAP10, ARHGAP24, ARHGAP29, ARHGEF17, ARID3A, ARID5B, ARMCX3, ARSD, ART4, ATF3,
ATP2B1, B4GALT1, BAG3, BAMBI, BMP4, BNC1, CCBE1, CCDC3, CCDC80, CCDC92, CCN4, CD74, CDC42EP1, CDH11, CDX2, CFL2, CHAD, CLCN5, COL3A1, COL5A1, COL6A6, COLEC12, CSRNP1, CTSB, CTSL,
CTSZ, DAB2, DACT1, DCP1A, DIO2, DIO3, DLC1, DOK4, DPF3, DSP, DUX4L50, DYNC1I1, DYNLT3, EFEMP2, EFNB2, EMILIN2, EPAS1, EPHB3, ERRFI1, FAM89A, FBRS, FKBP9, FOSL2, FRMD4B, FRMD6,
FURIN, GADD45G, GAS7, GATA2, GATA3, GPRC5C, GSTM3, HAND1, HAPLN1, HECA, HERPUD1, HEY1, HHIPL2, HLA-DRB1, HOXB2, HOXB3, HOXB4, HOXB5, HOXB6, HOXB7, HS3ST1, HTR1E, HTRA1, ID4, IGDCC3,
IGF2, IGFBP3, ISL1, ITGA9, ITPRID2, ITPRIPL2, JCAD, JUN, KALRN, KCTD12, KIF26B, KIFAP3, KIFC3, KLF6, KLK6, KMT5A, KRT16P1, KRT16P2, KRT16P3, KRT19, KRT8, LBH, LEF1, LPIN1, LRP10,
LRRC32, LRRC41, LRRN4, LUM, MAGED1, MAGED2, MCHR1, MEIS1, MEIS2, MERTK, MIDEAS, MME, MMP14, MMP2, MPP1, MPZL1, MSX1, MSX2, MXRA7, MYADM, MYL4, MYLIP, MYLK3, MYRF, NBPF15,
NBPF8, NDRG1, NEDD9, NFIL3, NHERF1, NRP1, ODF2, P2RY6, PALLD, PAQR8, PARVA, PCDH17, PDGFRB, PDZRN3, PKP2, PLA2G2A, PLK2, PLXNA2, PMP22, PPFIBP2, PPP1R15A, PPP3CC, PRDM6, PRKD1, PRTG,
PTH1R, PTPRE, PXDC1, RAB22A, RAB31, RAI1, RASGEF1B, RASSF9, RBMS1, RBMS3, RGS1, RGS5, RHBDF1, RHOB, RHOBTB2, RHOBTB3, RHOC, RIN2, RIPOR1, RNF217, RP1-130H16.18, RUNX1T1, S100A10, S100A11, SBDS,
SBSPON, SDC4, SGCG, SGPP1, SH3BP5, SLC12A4, SLCO2A1, SMAD6, SMAD7, SMAD9, SMTN, SNAI2, SOCS3, SP6, SPATA9, SPSB1, SRC, ST3GAL1, ST3GAL5, STX11, SUN2, SVEP1, SYTL5, TANC1, TBC1D9,
TBX3, TCEAL9, TECRL, TICAM2, TIMP3, TLN2, TMC6, TMEM51, TMEM88, TMOD2, TMT1A, TNRC18, TRMT9B, TSPYL2, UGT2B7, UNC5B, UNC5C, VASN, VWA5A, WDR45, WLS, WNT11, WNT5B, ZNF703, ZNF804A

Study: GSE72862
